# CPC009 VCAP 6H-BRD-A75301702-10.0

Organism: Homo sapiens
Source: Enrichr library LINCS L1000 Chem Pert
Set type: genes differentially expressed after treatment with a drug or compound
Resource: https://clue.io/

Up-regulated or higher (53):
GHR CLPX CRISP1 DSG2 CBFA2T2 LOXL1 C5 MSH6 ABL1 SPP1 CPNE1 EP400 CA12 CYP2A7 BATF GMNN CHRDL1 NAXD NTRK2 CDK2 GPR12 CDC20 MELK DNAJC9 ASRGL1
EPPK1 CACYBP GNG5 ECD AMZ2 SYK GRWD1 CFAP45 CLCN7 NIPSNAP1 TRIM13 FZD1 ARID1A ASCL1 GPRASP3 DLGAP1 CIZ1 ADH5 CDS2 EPRS1 GNB5 ANK1 CASP6 ACBD3 CHRND
CLTA ARHGAP28 NOTCH1

Down-regulated or lower (24):
LAX1 ANK1 CRELD2 PNMA2 PHC1 ADAMTS7 ITGA5 NTRK2 PRDM2 ANAPC5 OR2W1 WASHC3 TBC1D1 SYNRG DLEC1 POU4F2 OGT LILRB3 TEAD3 ITGA2B IMPDH1 KPNA6 DYNC1LI2 CACFD1
